CPC004 HCC515 24H-sb 218078-10.0
Homo sapiens, Enrichr library LINCS L1000 Chem Pert

Set type: genes differentially expressed after treatment with a drug or compound
Resource: https://clue.io/

Up-regulated or higher (133):
PTK2B GRIN2A CDC42BPA CNPPD1 STK39 RPL23AP7 SOX11 AKR1B1 GUCY1B1 MELK AP1M2 PPIL2 CCL25 ACTG1 CDC40 SLC22A1 HNF4G BBS4 EDA2R GUCY1B2 IGHM CAPZA2 DPM2 UBQLN2 DEXI
SLC38A7 DIPK2B ZNF329 LAMB4 PLP1 APOO TALDO1 APOE CEP83 NQO2 CLDN7 CDK4 LOC440434 EEF1E1 ANKRA2 AP2S1 DTNA FN1 AFM FGF5 HMGA2 CDKN2D HNRNPAB ARIH2 LCK
GZMH NRP2 HEMK1 RPL18 EDA EMC7 CARMIL1 BAHCC1 PAPPA2 PLXDC1 RBMX ATP2A3 DCAF6 GOSR1 HEBP1 APOOL OAT CACNA1D CD86 TANC2 STK10 PLXNA1 LOC440792 IARS2 CDK19
HACL2 SSTR3 CCND1 SLC3A2 MPC2 DICER1 NUDT21 FAM149B1 HOXA11 CCDC186 RGS5 AURKA ARHGAP28 HSPH1 HAVCR1 AKT1 GH1 ASXL2 DNASE1L1 CCR9 BAP1 PHGDH CACNG4 HOMER2 HLF
SYK ACTR1A UBE2C SH3BP5 RFX1 AQP1 KCNMA1 SIKE1 ASIC2 PODXL ZNF586 GAS2 COPZ2 RFPL2 ATP2B1 PRX HYMAI ARHGEF3 SMC1A KLHL21 FZD1 PHKB CACNG5 TBC1D1 ARPC2
AHNAK HRC RPL31 SLC35A1 ERBB3 RAD50 UTP14A DYRK2

Down-regulated or lower (149):
AAGAB, ABCC8, ABCE1, ABHD6, ABR, ACSL5, ACTL7A, ADAM18, ADAMTS7, ADCY2, ADK, AFF1, AKR1C1, AKTIP, ALDH6A1, ANAPC5, ANK2, ANKRD34C, AP3D1, ARHGAP35, ARHGEF18, ASCL1, ATAD2, ATF7IP, ATP5PD,
ATP6V0A1, ATP6V0D1, ATP6V1D, ATP9A, ATXN10, AVEN, B3GNT3, BCLAF1, BID, BRD3OS, C6orf47, CALM1, CALU, CASKIN2, CASP10, CBFA2T2, CBLB, CBLL1, CCDC144A, CD55, CD6, CD84, CDC42SE1, CEACAM5, CEP97,
CGREF1, CHD3, CHRD, CHRNA4, CHRNB1, CLN3, CLPP, CNOT3, CNOT8, COCH, COL10A1, COL16A1, COL4A3, COPB2, COPS7B, COPS8, CPA2, CPNE6, CPS1-IT1, CRYGC, CTDSP1, CTTN, CYP1A2, DDAH1, DEFB1,
DICER1, DIDO1, DNAH3, DSP, DTX2, EGFR, EIF3M, EIF5B, ELK4, EMX1, ERG28, EYA2, FEZ2, FOXO4, FZD2, GAD2, GAPVD1, GJD2, GLRX, GNG5, GPR161, H2BC8, HFE, HK1, HOXB8,
IFI44L, IFRD1, IFT74, IL16, IL27RA, INO80B, ITGA2, ITGA2B, JUN, KCND3, KCNJ16, KCNK15, KIR3DX1, KLHL26, KLK13, LAIR1, LIG3, MARS1, METTL4, MFNG, MISP, MKNK1, NOC2L, NPRL3, NRIP3,
OSBPL7, PAF1, PATJ, PDE4DIP, PIGB, PMAIP1, POLD4, POP4, POU3F2, PPID, PRKCI, PTPN13, PUF60, RADX, RALB, RENBP, RPAP1, SNCA, SNHG20, TAFAZZIN, TENT4A, TRAPPC6A, ZNF821, ZNF83
